Organism: Homo sapiens
Source: Harmonizome dataset Tahoe Therapeutics Tahoe 100M Perturbation Atlas
Set type: drug perturbation
Association: gene-drug perturbation associations by differential expression of gene following drug perturbation
Measurement: gene expression by RNA-seq

Increased expression (100):
FN1, CDH13, COL6A3, IGFBP3, COL5A1, ITGA2, NRXN3, VEGFC, FNDC3B, TRIO, PRELID2, HMGA2, RAD51B, MYH9, GLIS3, TNS3, EXT1, PSD3, ZSWIM6, RABGEF1, DPYD, IMMP2L, FNIP1, TTC3, MACF1,
LOXL2, COL6A1, CXCL8, GBE1, IGFBP7, CDK13, FBXL7, ROBO1, SPTBN1, DCBLD2, HYCC1, EGFR, SEMA5A, TEAD1, KYNU, SMYD3, HNRNPA2B1, HSPA5, ATXN1, RUNX1, INTS6, GOLGB1, LAMB1, PDLIM5, LHFPL2,
COL7A1, GLS2, MICAL3, SDK1, COL1A1, SMURF1, RBFOX2, LRRFIP1, MAML2, DIAPH3, SLC4A7, TGFBI, VCL, PDXDC1, YEATS2, RBMS3, CSMD2, AFF3, UBAP2, COL6A2, ANTXR2, DYNC1H1, ACTN1, SEMA3A, ITGB3BP,
GSE1, NAV1, WNT5A, DST, SCLT1, KCNMA1, FLNA, CCND1, ASH1L, SLC6A6, TENM3, NRDC, ALK, MYO10, CDK14, ZBTB20, PRKCA, HIVEP2, SETBP1, LPP, ANKRD36, NECTIN3, SND1, ZMIZ1, CDK6

Decreased expression (100):
- GAPDH (glyceraldehyde-3-phosphate dehydrogenase)
- MT2A (metallothionein 2A)
- TMSB10 (thymosin beta 10)
- VIM (vimentin)
- SERPINE1 (serpin family E member 1)
- SPARC (secreted protein acidic and cysteine rich)
- B2M (beta-2-microglobulin)
- HLA-B (major histocompatibility complex, class I, B)
- AKAP12 (A-kinase anchoring protein 12)
- ADM (adrenomedullin)
- FTL (ferritin light chain)
- PDIA3 (protein disulfide isomerase family A member 3)
- RTN4 (reticulon 4)
- ERO1A (endoplasmic reticulum oxidoreductase 1 alpha)
- RPS6 (ribosomal protein S6)
- SPAG9 (sperm associated antigen 9)
- TPT1 (tumor protein, translationally-controlled 1)
- MARCKS (myristoylated alanine rich protein kinase C substrate)
- NDRG1 (N-myc downstream regulated 1)
- SDC4 (syndecan 4)
- H3-3B (H3.3 histone B)
- RPL11 (ribosomal protein L11)
- RBPJ (recombination signal binding protein for immunoglobulin kappa J region)
- PRRC2C (proline rich coiled-coil 2C)
- RPL23 (ribosomal protein L23)
- RPLP1 (ribosomal protein lateral stalk subunit P1)
- UBC (ubiquitin C)
- S100A6 (S100 calcium binding protein A6)
- PNRC1 (proline rich nuclear receptor coactivator 1)
- EIF1 (eukaryotic translation initiation factor 1)
- CYP1B1 (cytochrome P450 family 1 subfamily B member 1)
- LGALS1 (galectin 1)
- HILPDA (hypoxia inducible lipid droplet associated)
- PABPC1 (poly(A) binding protein cytoplasmic 1)
- ABCA1 (ATP binding cassette subfamily A member 1)
- NAMPT (nicotinamide phosphoribosyltransferase)
- SCD (stearoyl-CoA desaturase)
- LOX (lysyl oxidase)
- RPL35A (ribosomal protein L35a)
- RPL19 (ribosomal protein L19)
- ESYT2 (extended synaptotagmin 2)
- RPL36 (ribosomal protein L36)
- COL1A2 (collagen type I alpha 2 chain)
- ARRDC3 (arrestin domain containing 3)
- YWHAZ (tyrosine 3-monooxygenase/tryptophan 5-monooxygenase activation protein zeta)
- RPS19 (ribosomal protein S19)
- ENO1 (enolase 1)
- ACBD3 (acyl-CoA binding domain containing 3)
- PKM (pyruvate kinase M1/2)
- UGCG (UDP-glucose ceramide glucosyltransferase)
- HLA-C (major histocompatibility complex, class I, C)
- SLC2A3 (solute carrier family 2 member 3)
- RPS16 (ribosomal protein S16)
- WDR45B (WD repeat domain 45B)
- KLF7 (KLF transcription factor 7)
- H1-0 (H1.0 linker histone)
- PPP1CB (protein phosphatase 1 catalytic subunit beta)
- RPL37A (ribosomal protein L37a)
- RPS12 (ribosomal protein S12)
- PTMA (prothymosin alpha)
- PDE10A (phosphodiesterase 10A)
- SOD2 (superoxide dismutase 2)
- ADAM9 (ADAM metallopeptidase domain 9)
- P4HB (prolyl 4-hydroxylase subunit beta)
- ERC2 (ELKS/RAB6-interacting/CAST family member 2)
- GNAS (GNAS complex locus)
- ZNF292 (zinc finger protein 292)
- GPC6 (glypican 6)
- CCNI (cyclin I)
- NUCB2 (nucleobindin 2)
- UBE2D3 (ubiquitin conjugating enzyme E2 D3)
- ANXA1 (annexin A1)
- CD109 (CD109 molecule)
- HSP90AB1 (heat shock protein 90 alpha family class B member 1)
- CD63 (CD63 molecule)
- RPL12 (ribosomal protein L12)
- CD99 (CD99 molecule (Xg blood group))
- MAP4K5 (mitogen-activated protein kinase kinase kinase kinase 5)
- CNOT2 (CCR4-NOT transcription complex subunit 2)
- EGR1 (early growth response 1)
- RPL31 (ribosomal protein L31)
- BHLHE40 (basic helix-loop-helix family member e40)
- CSDE1 (cold shock domain containing E1)
- WTAP (WT1 associated protein)
- RPL26 (ribosomal protein L26)
- RPLP0 (ribosomal protein lateral stalk subunit P0)
- P4HA1 (prolyl 4-hydroxylase subunit alpha 1)
- RAI14 (retinoic acid induced 14)
- RPS8 (ribosomal protein S8)
- LMAN1 (lectin, mannose binding 1)
- REV3L (REV3 like, DNA directed polymerase zeta catalytic subunit)
- PI3 (peptidase inhibitor 3)
- RPS27A (ribosomal protein S27a)
- RPL8 (ribosomal protein L8)
- RPS4X (ribosomal protein S4 X-linked)
- PCBP2 (poly(rC) binding protein 2)
- RPS14 (ribosomal protein S14)
- TXNRD1 (thioredoxin reductase 1)
- WAC (WW domain containing adaptor with coiled-coil)
- RPS11 (ribosomal protein S11)

Gene list: Retinoic acid_SW 1088
Retinoic acid perturbation in SW 1088 cell line (Tahoe Therapeutics)
